GFP Retina Expression GSE56473
Mus musculus, Enrichr library RNA-Seq Disease Gene and Drug Signatures from GEO

Study: GSE56473
Set type: genes differentially expressed between conditions of a GEO RNA-seq study
Resource: http://www.ncbi.nlm.nih.gov/geo/

Up-regulated or higher (499):
Huwe1, Rps7, Hmgb1, Hnrnpul2, Akap6, Bhlhe41, Faim, Pla2r1, Hnrnpc, Rab3a, Atp2a2, Snrk, Grk1, Synj1, Rbp3, Haghl, Pclo, Chd9, Glg1, Hspa5, Lpcat1, Hsp90ab1, Rtbdn, Eno1b, Pcmtd2,
BC027072, Prrc2a, Cct4, Celsr3, Tmem229b, Eif3j1, Mcf2l, Tuba1b, Ago2, Slc4a7, Ppp3r1, Rpgrip1, Laptm4b, Slc25a4, Elfn1, Phip, Ptp4a2, Heatr5a, Gm10288, GM11518, Gm29216, Dst, Ddb1, Camsap2, Atxn7l3b,
Zmiz1, Ncoa2, Fth1, Gpsm1, Nim1k, Bicd2, Ormdl3, Lrit2, Plcxd2, Rd3, Arhgap31, Plxna2, Map1b, Pitpnm3, Actg1, Akap11, Trib2, Neurl1a, Nipbl, Per1, Gjd2, Mtdh, Spen, Zbtb20, Acaca,
Kmt2c, Baz2b, Arid4a, Agap1, Kcnb1, Tnfsf12, Slc12a5, Hmgn1, Neurod4, Nisch, Arid2, Uckl1, Drap1, Frmpd1, Hipk2, Kif5b, Rbm25, Chd7, Hspa1b, Zfp385a, Tpt1, Fryl, Htt, Nfic, Noct,
Tspan10, Nr2e3, Wdtc1, Ipmk, Stk35, Icmt, Tnrc6a, Adipor1, Ubl5, Khdrbs1, Smarca4, Hycc2, Grb10, Ubn1, Nme1, Rpl28, Med13, Pcdh15, Emsy, mt-Nd4, Anp32a, Rp1, Rpl4, Rpl3-ps1, Basp1,
Tmem72, Mgarp, Gramd1b, Gse1, Mest, Birc6, Rp1l1, Rpusd1, Prrc2b, Cxxc5, Stom, Vezf1, Rplp1, Uqcrb, Cul3, Pik3ca, Sgip1, Hipk3, Kpna2, Manf, Rdh12, Crocc, Tma7, mt-Nd3, Tspyl4,
Irf2bpl, Pak3, Tcf4, Frmd4b, Lrp1, Macf1, Samd11, Kif1a, Bptf, Gpx4, Gfpt1, Dnmt3a, Ube2h, Pfkfb2, Mef2d, Pura, Fam149a, Npepps, Tsn, Hsp90aa1, Castor2, Pum1, Upf3b, Smim13, Tns3,
Gpsm2, Srrm2, Igsf11, Ptma, Guca1a, Cnga1, Tub, Katnip, Kif21b, Rps23, Rom1, Cited2, Pbx1, Ciao3, Nckap1, Ubxn4, mt-Co2, Gng13, Purb, Ubb-ps, Metrn, Tnpo1, Srcap, Ankhd1, Prrc2c,
Rcvrn, Vtn, Slc15a2, Pmepa1, Kmt2d, Tet3, Zc3h11a, Kmt2b, Gtf3c1, Syt11, Pax6, Ank3, Rpl13, Pde6g, Gnat1, Cspg5, Anp32e, Cmip, Zbtb4, Lrtm1, Ptprf, Garre1, mt-Nd6, Eif4a-ps4, Tmcc1,
Ubap1l, Tpd52, Ca14, Ndst1, Dpysl3, Crb2, Kmt2e, Cbx6, Hsph1, Hlf, Nxnl1, Fnip1, Ext1, Plch2, Map1a, Uty, Rps16, Six3, Camsap1, Ncoa1, Rab14, Mga, Itm2b, Xbp1, Tnrc6c,
Gucy2e, Crlf3, Rpl10a, Rora, Eif4g2, Mtrnr2l7, Gnas, Pbrm1, Serbp1, Kmt2a, Lrpprc, Rpl35a, Rpl21, Abhd8, Tspan7, Rps2, Amer2, Klf9, Kdm2a, Stox2, H3f3a, Ro60, Camta1, Nrep, Cox8a,
Aff1, Zbtb38, Tecpr1, Phactr1, Flt1, Chd3, Abca4, Col4a1, Ppp2ca, Trim44, Ppp3ca, Ina, Wnk1, Lgalsl, Ivd, Tlcd3b, Osbp2, Kpna2rt, Slc25a33, Chd4, Mtcl1, Prkce, Brd3, Ncor1, Nemf,
Actb, Med13l, Nrxn3, Dynll1, Nadk2, Slc24a1, Ip6k1, Zfp36l2, Lrit1, Guca1b, Phlpp2, Espn, H4c16, Nrl, Cdr2, Ptms, Kdm3b, Mfap1b, Sbno1, Nap1l5, Bsn, Ankrd12, Gm15500, Son, Srsf3,
Ncor2, Ip6k2, Socs7, Setd1b, Cp, Mark2, Dcaf7, Ubn2, Phc2, Ttc28, Mbnl1, Ttc3, Mylk, Unc13c, Cabp4, Dnaja1, Rs1, Kat6a, Epm2aip1, Hcn1, Actn4, Ep400, Grina, Dkk3, Dio2,
Reep6, Gbf1, Shisal1, Herc1, Trim2, Ftl1, Pcsk1n, Unc80, Hspa1a, Pea15a, Ckmt1, Acin1, Celf1, Ankrd33b, mt-Atp6, Lmf1, Tob2, Cadm2, Ywhab, Hook3, Gm21769, Antkmt, Enah, Ca2, Tfap2b,
Rnf10, Zswim6, Ubr4, Zfp516, Arid1a, Glul, Rgs9bp, Stmn1, Rbm3, Rbm39, Dctn1, Pdhb, Plagl2, Syne2, Cdk2ap2, Arhgap5, Rps12-ps3, Nrxn2, Ckb, Afdn, Aff4, Lmo4, Bace1, Pdia3, Nr1d1,
Dusp8, Stard7, Miga1, Metap1d, Ybx1, Tjp2, Syp, Lpgat1, Creb1, Agpat3, Arl4d, Nol4l, Atp2b1, Smarca2, Tnrc6b, Nsd1, Thoc2, Brd4, Gm29013, Atp11a, Slc16a1, Cngb1, Fnip2, Doc2b, Kif1b,
Adcy1, Top1, Eif1b, Pitpnm1, Fam133b, Epb41, Cdk5r1, Neo1, Syt4, Calm1, Ppp2r5a, Taf3, Uba52, Rere, Usp34, Hspa8, Epb41l2, Syngr1, Ep300, Rgs5, Sfpq, Gabarapl1, Ubr2, Dync1h1, Gpm6a,
Man2a2, Sv2a, Ntm, Mxd4, Oaz1, Scarb1, Pcnx1, Atp6v0a1, Gnai2, Bicdl1, Rpl34-ps1, 4833439L19Rik, Bcor, Sh3glb1, Camk2n1, Apc, Gngt1, Gm6563, Adcy6, Aak1, Prkar2a, Hdgf, Ebpl, Dnajb1, Sik3,
Celf2, Rtn3, Casz1, Ybx3, Rgs9, Ddx17, Sel1l, Atp1a3, Pabpc1, Aipl1, Igf1r, Spc25, Sec62, Elovl4, Ankrd17, Jmjd1c, Ush2a, Nptx1, Celf4, Ankrd11, Vldlr, Tnfaip3, Usp2, Calr

Down-regulated or lower (497):
Shfl Aars1 Abat Abhd14a Abhd14b AC149090 AC152063 Ache Aco2 Add1 Akap12 Akap8l Akr1e1 Akt3 Aldh1a1 Aldoa Aldoc Alg11 Alpl Amfr Amy1 Anapc5 Ankrd24 Ankzf1 Ap2a2
Ap2s1 Ap3m2 Apbb1 Apoe Appl2 Aqp4 Araf Arf1 Arglu1 Arl2bp Arr3 Asrgl1 Ass1 Atp11b Atp13a2 Atp1a2 Atp1b2 Atp1b3 Atp6v1b2 Atp6v1c1 Atrx Atxn1 Atxn2l Azi2 BB114814
Bbs2 Bbs4 Bcl2l2 Bnip3 Bsg Btrc Cacna2d2 Cacna2d4 Cacng7 Cadps Calm2 Calm3 Calu Canx Capns1 Capzb Cars1 Ccdc24 Ccl27a Ccna2 Ccndbp1 Cd2ap Cd46 Cdan1 Cdc42bpa
Cdhr1 Cdipt Cdk16 Cds1 Cds2 Celf3 Cend1 Cep63 Cfap36 Chn1 Chrna6 Cirbp Clip3 Clk4 Clptm1 Clstn1 Clu Cnn3 Col18a1 Col4a3 Col6a1 Copa Copg1 Cpe Cplx1
Cplx4 CR974586 Crb1 Crx Cryaa Cryab Cryba1 Cryba2 Crybb2 Crygs Cst3 Cstf3 Ctsd Cul1 Cyfip2 Nopchap1 Dctn3 Ddx23 Ddx3x Ddx5 Dennd10 Dennd6b Dhcr24 Dixdc1 Dlg1
Dlg4 Dmxl2 Dnajc10 Dnm1 Dstn Dtx3 Dusp11 Dync1i2 Eef1a1 Efemp1 Ehmt2 Eif2s3x Eif3j2 Eif3k Eif4b Emc1 Eno1 Eno2 Epb41l1 Epn1 Erdr1x Esrrb Evi5l Fads1 Fam135a
Fam169a Fam193b Fam3c Fastk Fbxw5 Fdft1 Fdps Fhl1 Fkbp8 Fus Fuz Fzd5 Gad1 Galt Ganab Gapdh Gars1 Gas7 Gckr Gdap1 Gdi2 Glp2r Gm10175 Gm10600 Uba52rt
Gm13394 GM15662 Gm17131 Gm20605 Gm21092 Gm2163 GM21897 GM21962 Gm28437 Gm28438 Gm28661 Gm42927 Gm4353 Gm45038 Gm45140 Gm4631 Gnat2 Gnb1 Gnb3 Got1 Gpm6b Gpr162 Gpx3 Gramd2a Grin1
Gstm1 Gzmm H1f2 H2-D1 H2-K1 H2bc4 H3f3b Hap1 Hba-a1 Hba-a2 Hbb-bs Herc3 Hif1a Higd1a Hk2 Hmg20a Hmgb2 Hmgcs1 Hnrnpa1 Hnrnpa3 Hnrnph1 Hnrnpk Hnrnpm Hp1bp3 Hprt1
Hsp90b1 Hspa12a Hspa4 Htatsf1 Idi1 Iffo1 Ifit3 Igfbp7 Impact Impdh1 Impg1 Impg2 Insig1 Ipo9 Isca1 Itfg1 Itga4 Kcnab2 Kcnip3 Kcnj14 Kifc2 Lamp1 Lars2 Lbh Leng8
Limk2 Lrrc17 Luc7l Lynx1 Magee1 Man2c1 Map4k2 Map6 Mapre3 Marf1 Mast2 Matr3 Mbd6 Med1 Mfap1a Mgat1 Mif Morf4l1 Mpdz Mpp4 Msi2 mt-Atp8 mt-Co1 mt-Co3 mt-Cytb
mt-Nd1 mt-Nd2 mt-Nd4l mt-Nd5 Mt1 Mt2 Nap1l1 Napa Nars1 Nbl1 Ncaph2 Nceh1 Ndfip1 Ndrg3 Nefl Neurl4 Nfx1 Ngfr Nipsnap2 Ntng2 Nudt3 Oga Ogt Opn1mw Opn1sw
Optn Pacsin2 Parp6 Pcbp2 Pcbp3 Pdc Pde6a Pde6b Pde6c Pebp1 Pfkl Pfkp Pgk1 Pi4ka Gpi1 Pink1 Pkm Plcb4 Plekha6 Plekhb1 Pnn Polr2a Ppfia2 Ppme1 Ppp1cb
Ppp1cc Ppp2r5b Ppp6r1 Prdm9 Prkaca Prom1 Prph2 Psap Ptbp2 Ptgds Ptp4a3 Ptprn Ptprs Pum2 Pygm R3hdm2 Rab2a Rab5c Rab6b Rabgef1 Rack1 Rad21 Raly Rasgrf1 Rbfox2
Rgs11 Rgs20 Rho Ric3 Rnf123 Rnf157 Rnf167 Rnf187 Rnf207 Rorb Rpl11 Rpl13a Rpl18a Rpl26 Rpl27-ps3 Rpl3 Rpl34 Rpl37 Rplp0 Rps12 Rps15 Rps15a Rps21 Rps24 Rps3
Rsrp1 Rufy3 Sag Samd14 Sarnp Sars1 Scamp1 Scamp5 Scd2 Scg5 Scrn1 Sdf4 Sdha Sf3b1 Sfr1 Sfxn3 Sh3bgrl2 Sh3gl2 Sh3glb2 Slc16a3 Slc16a6 Slc17a7 Slc1a2 Slc25a12 Slc38a2
Slc38a3 Slc6a1 Slc6a11 Slc6a17 Slc6a6 Smc1a Smug1 Snap25 Sncg Snhg11 Snrnp200 Snrnp70 Snx32 Spag5 Sparc Spon1 Srebf1 Srsf5 Srsf6 Ssr3 Steap2 Stk25 Stmn2 Strbp Stxbp1
Sult4a1 Suz12 Sv2b Taf1 Tafa3 Tasor Tbce Tdrd7 Tecr Tet2 Tfrc Tgfbr3l Thy1 Tia1 Tial1 Tkt Tle2 Tle5 Tm7sf3 Tmem127 Tmem237 Tmem259 Tom1l2 Tpi1 Trank1
Trf Trim17 Trip12 Tspan5 Tspoap1 Ttc14 Ttc8 Tti1 Ttll11 Tuba1a Ubb Ubc Ube2l3 Ugcg Uhmk1 Unc13a Usp22 Vamp1 Vbp1 Vegfa Vps35 Vsx2 Vwa8 Wdr1 Wdr17
Wsb1 Xiap Xpo1 Xpo6 Ypel2 Ywhae Ywhag Ywhah Zc3h6 Zfand5 Zfp384 Zfp385b Zfp444 Zfyve28 Zkscan1 Zkscan2 Zmat2 Zfp106 Zfp445 Zfp638 Zswim8 Zwint
